Gene list: RNPEP
Organism: Homo sapiens
Source: Harmonizome dataset CM4AI KOLF21J CRISPRi Gene Perturbation Atlas
Set type: gene perturbation
Association: gene-gene perturbation associations by differential expression of gene A following perturbation of gene B
Measurement: gene expression by RNA-seq
arginyl aminopeptidase (aminopeptidase B).  (NCBI Entrez Gene Database, 6051)

Increased expression (223):
SMPX, ORM2, GYS2, PSG8, HCRT, ITPKA, PAG1, TMIGD1, GPR12, C22orf42, DRD3, SCN3A, TAS1R3, CACNG1, SLC22A16, KRTAP13-4, TEX53, CNGB1, SHC4, GAS2L2, FAM90A12, NRSN1, GPR149, FOLR1, XIRP2,
MYOM3, RPE65, KCNJ4, AP1M2, FBXL8, SH2D6, BSND, HYAL4, CXorf65, HES4, PGBDF, OSR2, ALPK2, SPRR1B, AVPR2, EYA3, CYGB, NWD1, EVPL, GATA5, MPP4, HMX1, MYO1A, MCPH1, B3GNT6,
CRYGN, C8orf74, WFDC13, MDM2, CPB1, LCN10, RAPSN, ANKRD30B, DRC11L, SPEM1, ASB11, OR9H1, GPR37L1, CNTN6, BEST3, HAL, SPDYC, HRNR, GPR35, HAO2, ADAMTSL4-AS2, MAP3K4-AS1, PRRT1B, PNMA8C, LRMDA,
CBY2, CIROP, VSIR, KCNT1, C1QL2, IL12RB1, LIPE, RLBP1, HBA2, TALDO1, CSRP3, ASB15, VWA5B2, RAB44, PCDHA3, OAS2, BARHL1, TBX3, MYH13, TMEM235, CATSPER3, OR51B2, CLDN9, PCDHB12, OR52H1,
NLRP8, RSPH10B, PAGE2, RESP18, ZC3H11D, BTNL2, CLDN34, UTS2R, HLA-DQA1, CNTF, IL9R, ITGB2, ITGB3, FNDC1, PALMD, ITGAD, QNG1, SST, MAB21L1, CLEC4D, PCDHGA3, ALOXE3, PCDHGA4, SPATA4, C11orf16,
TEX19, NPFFR1, HOPX, P2RX2, BPIFB4, CATIP, EGR2, PCDHGB5, CLPS, IL20, WNT10B, SFTA2, SLCO1C1, TGM6, SDSL, ADRA2A, SLC36A2, PADI1, MSANTD1, PGM5, EIF4E1B, FOXG1, MYOZ2, FCAR, SMYD1,
KCNA7, CDH17, ANKRD62, TMIGD2, CARD6, ERP27, VAV1, QRFP, NYX, SERPINB3, TUBAL3, WFDC10A, HIC1, FITM1, CDH11, ERCC5, FAM91A1, PLEKHN1, TUBA4B, SACK1A, MEGF8, TP53, MGAM2, QPCT, PHEX,
ESRP1, PGBD1, TRIM35, UTF1, SPHKAP, ZNF783, CBARP, PLCB3, SNRK, CAND1, JPH3, CLPSL1, SIMC1, UPF1, RAD23B, CXADR, ZNF841, UBAP2, WASHC1, POLR3G, FECH, ARC, FLNB, ITSN2, FLRT1,
GID4, PKD1, RFX7, ZNF814, AMMECR1, STK25, MBIP, DECR2, TIAM2, CRAT, DENND5B, ATF2, OVCH1, CPEB4, GPM6B, AHCYL2, GORASP2, ARID1B, ZNF234, CCNE1, POT1, ETNPPL, ATP2B1

Decreased expression (111):
ZBTB16, F13A1, SLITRK3, IGFBP7, RXRB, ITIH4, TNFRSF1B, CYP3A4, CIMAP2, SV2C, RSPH10B2, ERVFRD-1, FGF11, GRIK3, SLC16A2, SCGN, IL2RB, SLC6A2, RGPD3, TECTA, FGF9, ABCC9, KLHL33, MST1R, S100A14,
TSLP, RSBN1L, RIPK4, SERPINB4, ZFYVE21, NSG2, GBX1, SPACDR, PCP4L1, MB, ACP7, TMED4, RHEX, GREP1, UPK1B, ARHGAP15, TMEM208, C1QTNF1, CCN3, CLN6, FAABTP, ARSK, RNF217, ACYP1, MFGE8,
ARMC7, LTA4H, RNPEP, ABRAXAS2, IER3IP1, PCYT1A, ARMC10, MTMR11, SETD7, TNRC18, MYH9, PPP1R13B, MAPKAPK3, KIFC3, SHOX, H4C6, MTPAP, SAFB, MTNR1A, CD36, ARHGEF15, NME5, ZNF750, ANKRD36C, FAM229B,
MSANTD2, HMGXB4, UBE2D2, WIPI2, SLCO1B1, CRIPTO, DSC3, STX1B, VPS26C, NECTIN1, NMT2, SLC25A4, DGCR6L, FRMD6, OSBPL8, MUC19, CDC7, TADA3, CCDC174, RNH1, DNAJA3, TTLL7, TMEM213, STOX1, ZC3H12B,
PFKL, GPR156, CCDC177, LDLRAP1, TMEM272, OTOF, P2RY8, CNTN3, SCRG1, CAPS2, FLAD1
